# LJP005 MCF7 24H-radicicol-3.33

Organism: Homo sapiens
Source: Enrichr library LINCS L1000 Chem Pert
Set type: genes differentially expressed after treatment with a drug or compound
Resource: https://clue.io/

Up-regulated or higher (133):
- ABCB6 (ATP binding cassette subfamily B member 6 (LAN blood group))
- ABCC5 (ATP binding cassette subfamily C member 5)
- ABHD4 (abhydrolase domain containing 4, N-acyl phospholipase B)
- ACSL3 (acyl-CoA synthetase long chain family member 3)
- ADI1 (acireductone dioxygenase 1)
- ADM (adrenomedullin)
- AFF1 (ALF transcription elongation factor 1)
- AKR1B1 (aldo-keto reductase family 1 member B)
- AKR1B10 (aldo-keto reductase family 1 member B10)
- AKR1C1 (aldo-keto reductase family 1 member C1)
- AKR1C2 (aldo-keto reductase family 1 member C2)
- AKR1C3 (aldo-keto reductase family 1 member C3)
- ALDH3A1 (aldehyde dehydrogenase 3 family member A1)
- ALDOC (aldolase, fructose-bisphosphate C)
- AMACR (alpha-methylacyl-CoA racemase)
- APOD (apolipoprotein D)
- ATG4A (autophagy related 4A cysteine peptidase)
- ATP9A (ATPase phospholipid transporting 9A)
- BNIP3 (BCL2 interacting protein 3)
- BNIP3L (BCL2 interacting protein 3 like)
- BPIFA1 (BPI fold containing family A member 1)
- BTN3A2 (butyrophilin subfamily 3 member A2)
- CALCOCO2 (calcium binding and coiled-coil domain 2)
- CBR3 (carbonyl reductase 3)
- CHST1 (carbohydrate sulfotransferase 1)
- CLDN8 (claudin 8)
- CLEC2B (C-type lectin domain family 2 member B)
- CLU (clusterin)
- COL4A5 (collagen type IV alpha 5 chain)
- CP (ceruloplasmin)
- CPD (carboxypeptidase D)
- CRYZ (crystallin zeta)
- CYB5R1 (cytochrome b5 reductase 1)
- DDIT4 (DNA damage inducible transcript 4)
- DEFB1 (defensin beta 1)
- DHRS3 (dehydrogenase/reductase 3)
- DNAJB2 (DnaJ heat shock protein family (Hsp40) member B2)
- DNAJB4 (DnaJ heat shock protein family (Hsp40) member B4)
- DUSP3 (dual specificity phosphatase 3)
- EAPP (E2F associated phosphoprotein)
- EGF (epidermal growth factor)
- EPAS1 (endothelial PAS domain protein 1)
- FHOD3 (formin homology 2 domain containing 3)
- FOXO4 (forkhead box O4)
- FTH1 (ferritin heavy chain 1)
- FXR1 (FMR1 autosomal homolog 1)
- GABARAPL1 (GABA type A receptor associated protein like 1)
- GBE1 (1,4-alpha-glucan branching enzyme 1)
- GCLC (glutamate-cysteine ligase catalytic subunit)
- GCLM (glutamate-cysteine ligase modifier subunit)
- GLRX (glutaredoxin)
- GPX2 (glutathione peroxidase 2)
- GULP1 (GULP PTB domain containing engulfment adaptor 1)
- HMGCS1 (3-hydroxy-3-methylglutaryl-CoA synthase 1)
- HMOX1 (heme oxygenase 1)
- HSP90B1 (heat shock protein 90 beta family member 1)
- HSPA1A (heat shock protein family A (Hsp70) member 1A)
- HSPA2 (heat shock protein family A (Hsp70) member 2)
- HSPA6 (heat shock protein family A (Hsp70) member 6)
- HSPB8 (heat shock protein family B (small) member 8)
- HSPH1 (heat shock protein family H (Hsp110) member 1)
- IFNGR1 (interferon gamma receptor 1)
- IGFBP3 (insulin like growth factor binding protein 3)
- IGKV4-1 (immunoglobulin kappa variable 4-1)
- IL1R2 (interleukin 1 receptor type 2)
- IL6ST (interleukin 6 cytokine family signal transducer)
- IQGAP1 (IQ motif containing GTPase activating protein 1)
- KCNJ2 (potassium inwardly rectifying channel subfamily J member 2)
- KDM3A (lysine demethylase 3A)
- KLHL24 (kelch like family member 24)
- LIMCH1 (LIM and calponin homology domains 1)
- LPAR1 (lysophosphatidic acid receptor 1)
- MAOA (monoamine oxidase A)
- ME1 (malic enzyme 1)
- MKRN1 (makorin ring finger protein 1)
- MLLT11 (MLLT11 transcription factor 7 cofactor)
- NDRG1 (N-myc downstream regulated 1)
- NEFL (neurofilament light chain)
- NFE2L1 (NFE2 like bZIP transcription factor 1)
- NGRN (neugrin, neurite outgrowth associated)
- NQO1 (NAD(P)H quinone dehydrogenase 1)
- NRN1 (neuritin 1)
- NUDT9 (nudix hydrolase 9)
- OSBPL2 (oxysterol binding protein like 2)
- P4HA1 (prolyl 4-hydroxylase subunit alpha 1)
- P4HA2 (prolyl 4-hydroxylase subunit alpha 2)
- PAMR1 (peptidase domain containing associated with muscle regeneration 1)
- PEX11A (peroxisomal biogenesis factor 11 alpha)
- PIP (prolactin induced protein)
- PIR (pirin)
- POPDC3 (popeye domain cAMP effector 3)
- PRR4 (proline rich 4)
- QPRT (quinolinate phosphoribosyltransferase)
- RAP1GAP (RAP1 GTPase activating protein)
- RARRES1 (retinoic acid receptor responder 1)
- REEP1 (receptor accessory protein 1)
- RGS4 (regulator of G protein signaling 4)
- RIT1 (Ras like without CAAX 1)
- RNF114 (ring finger protein 114)
- RPS4Y1 (ribosomal protein S4 Y-linked 1)
- SARAF (store-operated calcium entry associated regulatory factor)
- SATB1 (SATB homeobox 1)
- SCARB2 (scavenger receptor class B member 2)
- SCPEP1 (serine carboxypeptidase 1)
- SECISBP2L (SECIS binding protein 2 like)
- SEPTIN6 (septin 6)
- SERINC1 (serine incorporator 1)
- SLC2A1 (solute carrier family 2 member 1)
- SLC5A3 (solute carrier family 5 member 3)
- SLC7A11 (solute carrier family 7 member 11)
- SLIT2 (slit guidance ligand 2)
- SLPI (secretory leukocyte peptidase inhibitor)
- SPR (sepiapterin reductase)
- STATH (statherin)
- STC1 (stanniocalcin 1)
- STOM (stomatin)
- SULT1A1 (sulfotransferase family 1A member 1)
- SULT1A2 (sulfotransferase family 1A member 2)
- TACC2 (transforming acidic coiled-coil containing protein 2)
- TCIM (transcriptional and immune response regulator)
- TFPI (tissue factor pathway inhibitor)
- TMEM45A (transmembrane protein 45A)
- TMEM87A (transmembrane protein 87A)
- TNFSF10 (TNF superfamily member 10)
- TRIM16 (tripartite motif containing 16)
- TSKU (tsukushi, small leucine rich proteoglycan)
- TXNIP (thioredoxin interacting protein)
- TXNRD1 (thioredoxin reductase 1)
- UCHL1 (ubiquitin C-terminal hydrolase L1)
- WIPI1 (WD repeat domain, phosphoinositide interacting 1)
- WSB1 (WD repeat and SOCS box containing 1)
- YPEL5 (yippee like 5)
- ZSCAN31 (zinc finger and SCAN domain containing 31)

Down-regulated or lower (140):
H2AX, IFITM2, MRPL15, DHFR, PARP2, CDKN3, CENPA, SPC25, BOP1, PEG3, TMEM109, CHI3L1, OIP5, JPT1, SLC5A6, MEX3D, MYBL1, RNASEH2A, HNRNPAB, TK1, MCM10, SOX4, SERPINA1, TFDP1, BIRC5,
FABP5, APEX1, IMPDH2, ESPL1, PLEKHA5, ASF1B, TIAM1, GINS1, CDK4, THBS1, RANBP1, IPO5, LMNB2, PKMYT1, LMNB1, ZWINT, NRIP1, LSM6, DSCC1, PAFAH1B3, SERPINB2, AKAP12, KANK1, EZH2, CSTA,
CDCA4, G0S2, ADISSP, IL17RB, RUVBL1, HNMT, ACTN1, NHP2, CDC6, VCAN, CAD, GINS2, HELLS, SRM, CDK1, RPL10, IFITM3, TSEN2, RAD51, MTHFD1, CEP55, PPP1R14B, KRT23, PHLDA1, NBN,
LAGE3, IPO4, EGR3, PPARG, POLE2, CDK2, RFC3, MYC, NMU, CDT1, LOXL1, MYBL2, MCM3, MCM5, CDC20, TNC, TACC3, VRK1, AREG, LRIG1, PNP, MCM4, CCDC85B, MCM6, PLSCR1,
ESR1, PYCR1, DNPH1, PCK2, TMEM158, SRSF6, RFC2, HDGFL3, LGALS3, ISG15, FEN1, EREG, TRMT5, ATAD2, APOBEC3B, FCN1, MYB, PBK, SERPINE2, POLD2, RAB31, TFF1, MCM2, CDC25A, MMP9,
TMSB15A, CDC45, TBC1D9, NOP16, CENPU, RRM2, GATM, PRIM1, FOXM1, CCNA2, AEBP1, C2CD5, DLGAP5, MCM7, F12
